Gene list: CPC012 VCAP 24H-BRD-K73155123-10.0
Species: Homo sapiens
Database: Enrichr library LINCS L1000 Chem Pert
Set type: genes differentially expressed after treatment with a drug or compound
Resource: https://clue.io/

Up-regulated or higher (15):
ADARB1, ADD3, AKT1, ARHGAP33, ATN1, ATP8B2, BIRC3, CDKN1B, CDKN2D, CLEC11A, CRHR1, CXCL9, DTX2, HBB, PTPN21

Down-regulated or lower (7):
- CCND2 (cyclin D2)
- COG7 (component of oligomeric golgi complex 7)
- CPNE6 (copine 6)
- HNRNPH2 (heterogeneous nuclear ribonucleoprotein H2)
- KANSL1L (KAT8 regulatory NSL complex subunit 1 like)
- KLHL27 (kelch like family member 27)
- PRKACA (protein kinase cAMP-activated catalytic subunit alpha)
